# CPC001 HA1E 6H-arachidonamide-10.0

Organism: Homo sapiens
Source: Enrichr library LINCS L1000 Chem Pert
Set type: genes differentially expressed after treatment with a drug or compound
Resource: https://clue.io/

Up-regulated or higher (75):
ABCB6 ADAP1 ADCY2 AGL AHCYL2 ALDH7A1 ALOX5AP ANXA2P1 ANXA2P2 AOX1 AP2S1 APMAP ARHGAP19 ARHGAP22 ASB9 BHMT2 BICD2 BMP7 CAD CDC14B COLGALT2 CTSE CUL4A CUL4B CUL5
CXCR4 CYP2E1 DICER1 DRAM1 ENDOU EPHA3 EPS15 FAM149B1 FLJ42627 FOXG1 GCLC GGA1 HLA-DRA HUNK HUS1 IL6ST ITGA2 ITGA4 ITGB3 KBTBD11 KCND3 KCNJ3 KERA KLHL9 LCN2
MDN1 MVB12B NFKBIB NFKBIE NPDC1 NPEPL1 NRTN NTRK2 OGT PRLH PRPF18 PSMD10 RAD50 RBKS REEP4 RPA1 RREB1 SLC25A46 SOX11 TM4SF1 UCP3 XK YRDC ZWINT ZXDB

Down-regulated or lower (40):
- BRD7 (bromodomain containing 7)
- ERG (ETS transcription factor ERG)
- LINC03124 (long independently transcribed non-coding RNA 3124)
- GRK6 (G protein-coupled receptor kinase 6)
- GNL3L (G protein nucleolar 3 like)
- HCG4 (HLA complex group 4)
- ACTL7A (actin like 7A)
- HMOX2 (heme oxygenase 2)
- AMOT (angiomotin)
- CD69 (CD69 molecule)
- ARHGAP35 (Rho GTPase activating protein 35)
- ATXN10 (ataxin 10)
- ABR (ABR activator of RhoGEF and GTPase)
- CDC5L (cell division cycle 5 like)
- CXCL9 (C-X-C motif chemokine ligand 9)
- COMT (catechol-O-methyltransferase)
- DDX27 (DEAD-box helicase 27)
- ASGR2 (asialoglycoprotein receptor 2)
- GP2 (glycoprotein 2)
- CHD7 (chromodomain helicase DNA binding protein 7)
- FRMPD4 (FERM and PDZ domain containing 4)
- SMYD3 (SET and MYND domain containing 3)
- CD79A (CD79a molecule)
- CHRNG (cholinergic receptor nicotinic gamma subunit)
- CEACAM5 (CEA cell adhesion molecule 5)
- ART3 (ADP-ribosyltransferase 3 (inactive))
- B3GALT4 (beta-1,3-galactosyltransferase 4)
- RAE1 (ribonucleic acid export 1)
- HCG4B (HLA complex group 4B)
- GATA3 (GATA binding protein 3)
- WDR26 (WD repeat domain 26)
- CCL18 (C-C motif chemokine ligand 18)
- CYP4F11 (cytochrome P450 family 4 subfamily F member 11)
- REX1BD (required for excision 1-B domain containing)
- CIB2 (calcium and integrin binding family member 2)
- IMPDH1 (inosine monophosphate dehydrogenase 1)
- ABCF3 (ATP binding cassette subfamily F member 3)
- HFE (homeostatic iron regulator)
- FASTKD1 (FASTK mitochondrial RNA regulator 1)
- DAXX (death domain associated protein)
